Organism: Homo sapiens
Source: Enrichr library Proteomics Drug Atlas 2023
Set type: proteins whose abundance changes after treatment with a compound
Resource: https://www.nature.com/articles/s41587-022-01539-0

Up-regulated or higher (143):
- ABHD2 (abhydrolase domain containing 2, acylglycerol lipase)
- ABHD5 (abhydrolase domain containing 5, lysophosphatidic acid acyltransferase)
- ADGRF1 (adhesion G protein-coupled receptor F1)
- AGRN (agrin)
- ALDH3B1 (aldehyde dehydrogenase 3 family member B1)
- ALK (ALK receptor tyrosine kinase)
- AMMECR1L (AMMECR1 like)
- ANKRD39 (ankyrin repeat domain 39)
- ANO8 (anoctamin 8)
- AP1AR (adaptor related protein complex 1 associated regulatory protein)
- ASNS (asparagine synthetase (glutamine-hydrolyzing))
- ASTE1 (asteroid structure-specific endonuclease 1)
- ATP7A (ATPase copper transporting alpha)
- B4GALT2 (beta-1,4-galactosyltransferase 2)
- BAG4 (BAG cochaperone 4)
- BAIAP2 (BAR/IMD domain containing adaptor protein 2)
- BBS9 (Bardet-Biedl syndrome 9)
- BCAM (basal cell adhesion molecule (Lutheran blood group))
- BCOR (BCL6 corepressor)
- BLOC1S5 (biogenesis of lysosomal organelles complex 1 subunit 5)
- BMPR1B (bone morphogenetic protein receptor type 1B)
- BORA (BORA aurora kinase A activator)
- CCDC85B (coiled-coil domain containing 85B)
- CD81 (CD81 molecule)
- CECR2 (CECR2 histone acetyl-lysine reader)
- CEP290 (centrosomal protein 290)
- CEP44 (centrosomal protein 44)
- CEP72 (centrosomal protein 72)
- CFAP57 (cilia and flagella associated protein 57)
- CGNL1 (cingulin like 1)
- CLN3 (CLN3 lysosomal/endosomal transmembrane protein, battenin)
- CNST (consortin, connexin sorting protein)
- CNTLN (centlein)
- COA4 (cytochrome c oxidase assembly factor 4 homolog)
- COL14A1 (collagen type XIV alpha 1 chain)
- COL17A1 (collagen type XVII alpha 1 chain)
- COQ8A (coenzyme Q8A)
- COQ9 (coenzyme Q9)
- CPE (carboxypeptidase E)
- CYP24A1 (cytochrome P450 family 24 subfamily A member 1)
- CYP51A1 (cytochrome P450 family 51 subfamily A member 1)
- DENND4B (DENN domain containing 4B)
- DGKD (diacylglycerol kinase delta)
- DMD (dystrophin)
- DST (dystonin)
- EHF (ETS homologous factor)
- ELOVL6 (ELOVL fatty acid elongase 6)
- ENTPD7 (ectonucleoside triphosphate diphosphohydrolase 7)
- F3 (coagulation factor III, tissue factor)
- FAM171A1 (family with sequence similarity 171 member A1)
- FICD (FIC domain protein adenylyltransferase)
- FZD1 (frizzled class receptor 1)
- GPAT2 (glycerol-3-phosphate acyltransferase 2, mitochondrial)
- GPT2 (glutamic--pyruvic transaminase 2)
- HAL (histidine ammonia-lyase)
- HSBP1 (heat shock factor binding protein 1)
- HSD11B2 (hydroxysteroid 11-beta dehydrogenase 2)
- HSPA14 (heat shock protein family A (Hsp70) member 14)
- IFITM3 (interferon induced transmembrane protein 3)
- IGFN1 (immunoglobulin like and fibronectin type III domain containing 1)
- ISL2 (ISL LIM homeobox 2)
- KIAA0586 (KIAA0586)
- KIAA1191 (KIAA1191)
- KLK6 (kallikrein related peptidase 6)
- LAMA5 (laminin subunit alpha 5)
- LAMC2 (laminin subunit gamma 2)
- LIPE (lipase E, hormone sensitive type)
- LRFN4 (leucine rich repeat and fibronectin type III domain containing 4)
- MAP2K5 (mitogen-activated protein kinase kinase 5)
- MARCHF7 (membrane associated ring-CH-type finger 7)
- MFAP3L (microfibril associated protein 3 like)
- MIEF1 (mitochondrial elongation factor 1)
- MIGA1 (mitoguardin 1)
- MLLT1 (MLLT1 super elongation complex subunit)
- MMACHC (metabolism of cobalamin associated C)
- MOCOS (molybdenum cofactor sulfurase)
- MOCS1 (molybdenum cofactor synthesis 1)
- MT2A (metallothionein 2A)
- MUTYH (mutY DNA glycosylase)
- MZT2B (mitotic spindle organizing protein 2B)
- NAP1L1 (nucleosome assembly protein 1 like 1)
- NEDD4 (NEDD4 E3 ubiquitin protein ligase)
- NFE2L1 (NFE2 like bZIP transcription factor 1)
- NIBAN1 (niban apoptosis regulator 1)
- NPHP3 (nephrocystin 3)
- NR1D2 (nuclear receptor subfamily 1 group D member 2)
- NRP1 (neuropilin 1)
- OGFOD2 (2-oxoglutarate and iron dependent oxygenase domain containing 2)
- OGG1 (8-oxoguanine DNA glycosylase)
- ONECUT2 (one cut homeobox 2)
- ONECUT3 (one cut homeobox 3)
- PCK2 (phosphoenolpyruvate carboxykinase 2, mitochondrial)
- PDE5A (phosphodiesterase 5A)
- PHPT1 (phosphohistidine phosphatase 1)
- PLGRKT (plasminogen receptor with a C-terminal lysine)
- PLIN2 (perilipin 2)
- POFUT3 (protein O-fucosyltransferase 3)
- PRELID1 (PRELI domain containing 1)
- PRELID3B (PRELI domain containing 3B)
- PRODH (proline dehydrogenase 1)
- PSIP1 (PC4 and SRSF1 interacting protein 1)
- PXK (PX domain containing serine/threonine kinase like)
- R3HDM4 (R3H domain containing 4)
- RABEP2 (rabaptin, RAB GTPase binding effector protein 2)
- RAD51B (RAD51 paralog B)
- RBCK1 (RANBP2-type and C3HC4-type zinc finger containing 1)
- RCOR2 (REST corepressor 2)
- RNF17 (ring finger protein 17)
- RNPEPL1 (arginyl aminopeptidase like 1)
- SCAND1 (SCAN domain containing 1)
- SEL1L3 (SEL1L family member 3)
- SEMA6B (semaphorin 6B)
- SERPINE1 (serpin family E member 1)
- SH2D5 (SH2 domain containing 5)
- SHB (SH2 domain containing adaptor protein B)
- SLC1A3 (solute carrier family 1 member 3)
- SLC25A28 (solute carrier family 25 member 28)
- SLC25A44 (solute carrier family 25 member 44)
- SLC67A1 (solute carrier family 67 member 1)
- SLC6A8 (solute carrier family 6 member 8)
- SLC7A6 (solute carrier family 7 member 6)
- SP4 (Sp4 transcription factor)
- SPDL1 (spindle apparatus coiled-coil protein 1)
- SREBF1 (sterol regulatory element binding transcription factor 1)
- STMN3 (stathmin 3)
- SUPT3H (SPT3 homolog, SAGA and STAGA complex component)
- SZT2 (SZT2 subunit of KICSTOR complex)
- TAF4B (TATA-box binding protein associated factor 4b)
- TLE5 (TLE family member 5, transcriptional modulator)
- TPGS1 (tubulin polyglutamylase complex subunit 1)
- TRAK2 (trafficking kinesin protein 2)
- TRIB3 (tribbles pseudokinase 3)
- TRIM62 (tripartite motif containing 62)
- TSPAN3 (tetraspanin 3)
- TUT1 (terminal uridylyl transferase 1, U6 snRNA-specific)
- UPP1 (uridine phosphorylase 1)
- UROS (uroporphyrinogen III synthase)
- VCF1 (VCP nuclear cofactor family member 1)
- ZFPM1 (zinc finger protein, FOG family member 1)
- ZFYVE9 (zinc finger FYVE-type containing 9)
- ZNF175 (zinc finger protein 175)
- ZNRF1 (zinc and ring finger 1)
- ZSCAN25 (zinc finger and SCAN domain containing 25)

Down-regulated or lower (148):
- MICB (MHC class I polypeptide-related sequence B)
- FRMD8 (FERM domain containing 8)
- ENC1 (ectodermal-neural cortex 1)
- FDFT1 (farnesyl-diphosphate farnesyltransferase 1)
- SPATA2L (spermatogenesis associated 2 like)
- ENDOV (endonuclease V)
- CYP1A1 (cytochrome P450 family 1 subfamily A member 1)
- CASTOR2 (cytosolic arginine sensor for mTORC1 subunit 2)
- DUOX1 (dual oxidase 1)
- STARD9 (StAR related lipid transfer domain containing 9)
- ALKBH5 (alkB homolog 5, RNA demethylase)
- MYO9A (myosin IXA)
- ARG2 (arginase 2)
- PCSK9 (proprotein convertase subtilisin/kexin type 9)
- WLS (Wnt ligand secretion mediator)
- HBA1 (hemoglobin subunit alpha 1)
- PFKFB1 (6-phosphofructo-2-kinase/fructose-2,6-biphosphatase 1)
- BMP4 (bone morphogenetic protein 4)
- SLC6A6 (solute carrier family 6 member 6)
- NARF (nuclear prelamin A recognition factor)
- DLG1 (discs large MAGUK scaffold protein 1)
- THEMIS2 (thymocyte selection associated family member 2)
- DBI (diazepam binding inhibitor, acyl-CoA binding protein)
- CLSTN3 (calsyntenin 3)
- DMWD (DM1 locus, WD repeat containing)
- TNNC2 (troponin C2, fast skeletal type)
- COQ5 (coenzyme Q5, methyltransferase)
- NACC2 (NACC family member 2)
- NME3 (NME/NM23 nucleoside diphosphate kinase 3)
- TANK (TRAF family member associated NFKB activator)
- CERCAM (cerebral endothelial cell adhesion molecule)
- RAB37 (RAB37, member RAS oncogene family)
- ITPKB (inositol-trisphosphate 3-kinase B)
- SLC7A6OS (solute carrier family 7 member 6 opposite strand)
- MBP (myelin basic protein)
- DGKQ (diacylglycerol kinase theta)
- ACVR2A (activin A receptor type 2A)
- XBP1 (X-box binding protein 1)
- AP1S2 (adaptor related protein complex 1 subunit sigma 2)
- BLOC1S1 (biogenesis of lysosomal organelles complex 1 subunit 1)
- KDM8 (lysine demethylase 8 (putative))
- SLC5A3 (solute carrier family 5 member 3)
- GSKIP (GSK3B interacting protein)
- REEP3 (receptor accessory protein 3)
- MIB2 (MIB E3 ubiquitin protein ligase 2)
- AXIN2 (axin 2)
- FUNDC1 (FUN14 domain containing 1)
- RFX3 (regulatory factor X3)
- SEC14L1 (SEC14 like lipid binding 1)
- CTSV (cathepsin V)
- AMACR (alpha-methylacyl-CoA racemase)
- GIGYF1 (GRB10 interacting GYF protein 1)
- SSNA1 (SS nuclear autoantigen 1)
- LYSMD3 (LysM domain containing 3)
- GCH1 (GTP cyclohydrolase 1)
- FADS1 (fatty acid desaturase 1)
- NUDT7 (nudix hydrolase 7)
- HMGCS1 (3-hydroxy-3-methylglutaryl-CoA synthase 1)
- OSBPL11 (oxysterol binding protein like 11)
- CD9 (CD9 molecule)
- ZNF777 (zinc finger protein 777)
- COQ6 (coenzyme Q6, monooxygenase)
- PML (PML nuclear body scaffold)
- CA8 (carbonic anhydrase 8 (inactive))
- MAFK (MAF bZIP transcription factor K)
- CCNB1 (cyclin B1)
- DHRS2 (dehydrogenase/reductase 2)
- KLHL2 (kelch like family member 2)
- TDRKH (tudor and KH domain containing)
- FGFBP1 (fibroblast growth factor binding protein 1)
- SERINC1 (serine incorporator 1)
- NCKAP5L (NCK associated protein 5 like)
- SET (SET nuclear proto-oncogene)
- MSMO1 (methylsterol monooxygenase 1)
- LPIN1 (lipin 1)
- FAM177A1 (family with sequence similarity 177 member A1)
- BPTF (bromodomain PHD finger transcription factor)
- SCD (stearoyl-CoA desaturase)
- TFDP2 (transcription factor Dp-2)
- DOLK (dolichol kinase)
- HLA-A (major histocompatibility complex, class I, A)
- TSPAN31 (tetraspanin 31)
- CCDC112 (coiled-coil domain containing 112)
- F10 (coagulation factor X)
- NTAN1 (N-terminal asparagine amidase)
- L1CAM (L1 cell adhesion molecule)
- CCDC102A (coiled-coil domain containing 102A)
- ZCCHC24 (zinc finger CCHC-type containing 24)
- SEMA4G (semaphorin 4G)
- KAT14 (lysine acetyltransferase 14)
- ECM1 (extracellular matrix protein 1)
- GRAMD1A (GRAM domain containing 1A)
- ZNF600 (zinc finger protein 600)
- CHKB (choline kinase beta)
- HLA-E (major histocompatibility complex, class I, E)
- RAB43 (RAB43, member RAS oncogene family)
- AZGP1 (alpha-2-glycoprotein 1, zinc-binding)
- ATP6V1F (ATPase H+ transporting V1 subunit F)
- SNX29 (sorting nexin 29)
- TMC6 (transmembrane channel like 6)
- GLUL (glutamate-ammonia ligase)
- TMEM64 (transmembrane protein 64)
- EIF2B4 (eukaryotic translation initiation factor 2B subunit delta)
- TMEM175 (transmembrane protein 175)
- FTL (ferritin light chain)
- CAMTA2 (calmodulin binding transcription activator 2)
- CNNM1 (cyclin and CBS domain divalent metal cation transport mediator 1)
- TINAGL1 (tubulointerstitial nephritis antigen like 1)
- UNC80 (unc-80 subunit of NALCN channel complex)
- FBXO42 (F-box protein 42)
- EPB41L5 (erythrocyte membrane protein band 4.1 like 5)
- TK1 (thymidine kinase 1)
- OSMR (oncostatin M receptor)
- RNF145 (ring finger protein 145)
- SORBS1 (sorbin and SH3 domain containing 1)
- TNFSF9 (TNF superfamily member 9)
- TSR2 (TSR2 ribosome maturation factor)
- TOR4A (torsin family 4 member A)
- DNAAF3 (dynein axonemal assembly factor 3)
- DGAT1 (diacylglycerol O-acyltransferase 1)
- TTC7A (tetratricopeptide repeat domain 7A)
- HSD17B7 (hydroxysteroid 17-beta dehydrogenase 7)
- TRERF1 (transcriptional regulating factor 1)
- PSEN1 (presenilin 1)
- TRAM2 (translocation associated membrane protein 2)
- MXRA7 (matrix remodeling associated 7)
- DAB2 (DAB adaptor protein 2)
- PALM3 (paralemmin 3)
- SARAF (store-operated calcium entry associated regulatory factor)
- GAS2L1 (growth arrest specific 2 like 1)
- GLRX (glutaredoxin)
- ZNF267 (zinc finger protein 267)
- LDB1 (LIM domain binding 1)
- PPP1R2B (PPP1R2 family member B)
- PRR3 (proline rich 3)
- PPTC7 (protein phosphatase targeting COQ7)
- XRCC2 (X-ray repair cross complementing 2)
- ZFAND6 (zinc finger AN1-type containing 6)
- FAT3 (FAT atypical cadherin 3)
- DPY19L2 (dpy-19 like 2)
- MCOLN1 (mucolipin TRP cation channel 1)
- TMC4 (transmembrane channel like 4)
- F2RL1 (F2R like trypsin receptor 1)
- MIIP (migration and invasion inhibitory protein)
- KCTD17 (potassium channel tetramerization domain containing 17)
- SLC4A11 (solute carrier family 4 member 11)
- SLC29A2 (solute carrier family 29 member 2)
- FBXO33 (F-box protein 33)

Set: Lixivaptan
